Organism: Homo sapiens
Source: Harmonizome dataset Tahoe Therapeutics Tahoe 100M Perturbation Atlas
Set type: drug perturbation
Association: gene-drug perturbation associations by differential expression of gene following drug perturbation
Measurement: gene expression by RNA-seq

Increased expression (100):
ERO1A, FTH1, NDRG1, MKI67, TXNRD1, EEF2, ARRDC3, PCBP2, SLC38A1, GCLC, AGO2, MCL1, GPRC5A, SOD2, SMG1, DSCAM, EIF1, PTGS2, PRRC2C, HIVEP2, USP34, BNIP3L, PLEC, PPFIA1, TBC1D22A,
PABPC1, PHLDA1, CAMTA1, CES1, LAMC2, LAMB3, GPATCH2L, ZNF638, SRRM2, ARL6IP1, DNAJC3, SPAG9, RUNX1, ARIH1, GLS2, ANKRD10, TPT1, KDM2A, HMGCS1, ASH1L, FNIP1, RAB7A, FAM13A, RBM39, GBE1,
NGLY1, DDX5, BRD2, SLC6A6, ABLIM1, LRRFIP1, EIF4A2, ZC3H11A, EIF4B, MYH9, ANXA1, SEC31A, DENND4A, CSNK1A1, SLTM, SLC9D1, TMTC2, FHIP1A, EMP1, SMAD3, EGFR, HUWE1, EP300, HNRNPDL, SF3B1,
NFKBIA, CCNL1, ADAM9, CAPZA2, GOLGB1, HBP1, HDLBP, MSMO1, SCD, FAM193A, PPP6R3, EZR, CUL4A, DYNC1H1, BTG1, SON, WASF2, MLF1, BIRC3, CNOT1, ATP11A, HSP90AB1, BACE2, HOOK2, RLF

Decreased expression (100):
GAPDH, THSD4, TMSB10, HSP90B1, LMO7, PTPRM, PDE4D, ITGB1, S100A10, ASPH, CEACAM6, SEMA3C, PHLDB2, OSMR, ACTG1, RIMS2, SEC61G, IGFBP5, PDE8A, GRAMD1B, CAV1, PDLIM5, MAML3, HSPA5, FNDC3B,
PM20D1, VCL, SRGAP1, SCEL, RAB27B, LRP1B, RAB10, NTN4, AHNAK, AKAP12, SHANK2, BCAR3, LPP, MYOF, IFI6, NFKB1, ATP2B1, LAMA4, RNF145, KRT7, DOCK5, NAALADL2, CCND1, LGALS12, WSB1,
FOXP1, CEACAM5, NT5C2, IMMP2L, RABGAP1L, CUX1, BZW1, NHS, RIN2, S100A6, PRKCA, KRT18, CST3, KYNU, BRIP1, ZNF609, PARD3, KRT19, PLS3, SIPA1L2, TBC1D8, MYO1D, CHML, PCED1B, TPM4,
MBNL1, IER3, AREG, PPP3CA, TOP1, PTPN12, GNB1, LANCL1, TNS3, MYL12A, ENOSF1, SMYD3, CCSER1, AGR2, CSGALNACT1, EIF4G3, MBNL2, SEMA3A, EFNA5, TBC1D5, KRT8, ELL2, PITPNC1, DNAH14, ETV6

Gene list: Allopurinol_NCI-H1573
Allopurinol perturbation in NCI-H1573 cell line (Tahoe Therapeutics)
